Gene list: AD-30-TH52_0.01uM
Species: Homo sapiens
Database: Harmonizome dataset NIBR DRUG-seq U2OS MoA Box Gene Expression Profiles
Description: Dose=0.01uM, 5-[2-Methoxy-5-(4-pyridinyl)phenyl]-2,1,3-benzoxadiazole, Phosphodiesterase PDE4D Inhibitors;TNF-alpha Production Inhibitors targeting PDE4D (Novartis, 18476105)
Link: https://pubchem.ncbi.nlm.nih.gov/compound/18476105
Set type: drug perturbation
Association: gene-drug perturbation associations by differential expression of gene following drug perturbation
Measurement: gene expression by RNA-seq

Increased expression (1):
- LGALS14 (galectin 14)
